BRD-K02216544_3-cyclohexyl-6-[4-(2,3-dichlorophenyl)piperazin-1-yl]pyrimidine-2,4(1H,3H)-dione_PC3_6.0_h_10.0_um
Homo sapiens, Harmonizome dataset LINCS L1000 CMAP Signatures of Differentially Expressed Genes for Small Molecules

Set type: small molecule perturbation
Association: gene-small molecule associations by differential expression of gene following small molecule perturbation
Measurement: gene expression by L1000 assay

Increased expression (21):
- 1060P11.3
- ALB (albumin)
- CCK (cholecystokinin)
- CKB (creatine kinase B)
- ENC1 (ectodermal-neural cortex 1)
- GJA1 (gap junction protein alpha 1)
- KLF10 (KLF transcription factor 10)
- LCN2 (lipocalin 2)
- MMP9 (matrix metallopeptidase 9)
- ORM1 (orosomucoid 1)
- PCDH7 (protocadherin 7)
- PDZK1IP1 (PDZK1 interacting protein 1)
- PRG2 (proteoglycan 2, pro eosinophil major basic protein)
- SELENBP1 (selenium binding protein 1)
- SERPINA3 (serpin family A member 3)
- SERPINF1 (serpin family F member 1)
- SFN (stratifin)
- SGK1 (serum/glucocorticoid regulated kinase 1)
- SLC11A2 (solute carrier family 11 member 2)
- SOX4 (SRY-box transcription factor 4)
- SPARCL1 (SPARC like 1)

Decreased expression (15):
SFRP1 LYST IGFBP6 ABCC5 CDC25B RNMT SUV39H1 NT5E LGR5 ZMIZ1 IGFBP4 TFPI2 SRGN SERPINE2 JADE2
